CRCGN015_HEPG2_48H:D02
Homo sapiens, Harmonizome dataset Carcinogenome Chemical Perturbation Carcinogenicity Signatures

serotonin 33.33 um perturbation at 48 h in HEPG2 (Carcinogenome)

Set type: small molecule perturbation
Association: gene-small molecule perturbation associations by differential expression of gene following small molecule perturbation
Measurement: gene expression by L1000 assay

Increased expression (5):
- RFC2 (replication factor C subunit 2)
- KCNK1 (potassium two pore domain channel subfamily K member 1)
- ANO10 (anoctamin 10)
- LRPAP1 (LDL receptor related protein associated protein 1)
- RAB31 (RAB31, member RAS oncogene family)

Decreased expression (5):
PSMD10, TARBP1, FBXL12, DIPK1A, GNG10
